Organism: Homo sapiens
Source: Harmonizome dataset LINCS L1000 CMAP Chemical Perturbation Consensus Signatures
Set type: small molecule perturbation
Association: gene-small molecule associations by differential expression of gene following small molecule perturbation
Measurement: gene expression by L1000 assay

Increased expression (275):
DCT, HSP90B2P, CAPN10, ITGB5, PMEL, STK25, SLC7A7, KATNIP, EFHD1, CD4, INA, SDCBP, FAM184A, NSUN5, CBR1, CAMKV, SERHL2, SUPT5H, CCR1, TBC1D1, RIPK4, TTLL4, PDS5B, BMPR2, CBFA2T2,
SV2B, CD14, EXT1, API5, SPANXD, PRODH, HRK, BMX, TPD52, GABRB1, ERBB4, NAXD, XAF1, DNAH6, SEC24B, MS4A6A, CREB1, ALDH1L1, PPFIA2, SIM2, NBPF10, SETX, TYR, RPS4X, MAT1A,
FBXO41, ANKRD36, CD1D, CBS, ZNF638, SLC2A10, AKAP9, SOX10, VTCN1, SLC45A2, MUS81, CAMK2B, RAD54L2, PIK3C2G, PTPRT, HERC5, N4BP2L2, STX1A, MAFB, SLC11A1, CLCN7, PILRB, SLC16A6, DSG2, KIF5C,
IFT88, EPHB6, ROPN1B, PTMA, LRRC8D, CPVL, DNAAF1, TMCO6, INTS1, WASF3, ABCB8, RAB3D, HIP1R, GLOD4, ADAM20, PILRA, OPLAH, EPHB4, PRKG2, PROP1, H1-3, NXF2, RPS6KA6, WRN, TELO2,
GABBR1, PDXDC1, HIPK2, HSF1, PPP1R7, ADCY2, AMT, RAB26, GPSM3, ATP2A3, DNAL4, INPPL1, SCN2A, CXCR5, CCNO, PRDM13, ARHGEF9, RECQL4, SEC62, AKAP13, KRT81, PSMD1, RUBCNL, COBL, PLXNB2,
DGKZ, MTMR11, IFNA21, CYP4F11, SP100, E4F1, DCLK1, GDF3, TNFSF8, DGKQ, TAF1C, RIC3, RIGI, PEX1, HABP2, ATP2B2, SLC6A1, GNB3, ZNF106, CEP250, USP13, TAF6, LDB3, ACTG2, PPP1R17,
CGREF1, SLC37A4, GABRP, HPCAL4, SLC29A2, THAP4, NCAPD2, GNG3, CCNP, AP5Z1, TFAP2A, MLANA, MYB, MOK, MAP3K11, GM2A, IMMT, GMDS, NUDT11, IFT122, CCT3, PRR14, PKD1, REEP2, KHSRP,
RRAGA, H1-4, PRR36, CD300C, SLC12A5, NCR2, SELL, LPP, FOXH1, CEP55, FARP2, SLC38A1, SMARCD2, AMBRA1, SERPINB2, SYMPK, HMGB1, CA14, BLCAP, ACTR3B, TTN, KMO, ZNF33B, ARFGAP3, APBA2,
CYP2D7, RPGR, NCF1C, GPR37, N4BP2L1, GHRH, ABCC8, C1orf35, KCNA3, RBFOX2, GATM, PTPRK, IFNB1, CD40LG, ETS2, ZBBX, NAGK, IER5, ARNT2, TOP3B, PICALM, SGSM3, ZIM2, LENEP, KRT15,
DRC4, CPNE7, MGAT1, CUL1, RNPEPL1, ADNP2, SUN1, APBB3, STX16, DEAF1, SLC17A7, ERBIN, SIKE1, IGSF3, SLC25A22, TECTA, CYP2E1, TEDC2, PRDM12, SPG21, PIK3R5, PTPRF, ATP4B, MRNIP, KLC2,
CYP26A1, CNNM1, NIPBL, TTLL1, GPR63, NUP214, ABCA4, ANKMY1, CSF3R, ACTN1, FZD3, SERPINB5, EREG, PKMYT1, HPX, GAPDHS, MYOC, SDC3, CCT8, CPSF1, DISC1, PIDD1, CELSR1, ILKAP, DIAPH2

Decreased expression (290):
LAMA3, MAPK13, TBXA2R, CCL2, TRH, BAG5, BDKRB1, GP5, PJA1, SHB, LAMA2, DDX52, MAP1LC3C, PSMD7, EBF2, ZNF639, TAS2R9, IL21R, BPNT1, HDAC4, SLC2A1, TXK, AIPL1, ZBED2, OPA3,
SLC30A10, ZNF197, GLRX5, CD177, SEC61A2, PPP2R2B, PIH1D1, TMEM165, STXBP2, ADRA2A, TPH1, POGLUT1, ANOS1, DRAM1, SNRPB, FBXO22, OR3A2, PLCXD1, USP46, NYX, SART3, POP5, RFTN1, ACSL5, KCNK10,
TNIP2, DEFB4A, KCNK3, DUSP14, PSPH, MEOX2, CCDC28B, DENND2D, LIMA1, ATF1, TGM1, DAD1, CDCA4, FGF3, PLS1, ATP6V0A2, TCIM, SIK2, MAP2K5, MCUR1, LYRM1, GATC, ADAMTSL2, CPB1, DRC8,
TDG, MAGEB3, NEU2, ZNF493, HIGD1B, IL26, VGLL3, OR2B2, SLC10A3, CLCN5, SCN11A, DDOST, STK32B, TAS2R16, RASAL2, PEX3, ZNF157, EXOSC1, CH25H, OLAH, BATF3, WWTR1, CSF3, PIGG, MTERF3,
IL36G, HERC3, KLK12, GUCY1A2, STX18, AVIL, ALDH1A3, TFB2M, ABHD14A, SCGB1D1, TUBGCP4, SPAG7, KRT37, TSFM, FZD1, EIF5, MATN3, DENR, VBP1, NDUFAF4, GDAP2, PNMT, CYP26B1, HOMER2, COX6A1,
RXYLT1, EIF2B3, LY6G6C, ANO10, HSPB8, CEP295, IRF1, SMIM2, MCF2L2, TMED2, HEG1, DHRS7B, CRIP1, GYPE, ATG101, POLH, ALDH7A1, PPP1R11, EXOG, DYNC2LI1, SYNCRIP, FBLN5, IL36RN, PDCD2, CD248,
EXO5, WNT11, WDR48, RPP40, TSLIG3A, SLC35F5, SAMD4A, KERA, MFAP4, AKIRIN1, HUNK, TNFSF14, POLR3B, ZNF410, SLC18A1, CENPQ, LAGE3, SNX24, SYNE3, PPP1R12B, UBL4A, CTAGE1, PKD1L1-AS1, QTMAN, TBX4,
TRMT61A, CCNE2, GP2, KITLG, TBCCD1, OTOR, CDKAL1, LAMC2, TIE1, PI4K2A, ZSCAN5A, ITIH5, YOD1, NGFR, SSR4, ZNF536, TMLHE, ITGA9, GINS3, METTL2B, SMIM7, TSEN2, PDPN, TEX13A, TNN,
ALOX12B, SCRN3, KRT12, GARRE1, LSM2, RIC8B, P2RY14, CD244, EML1, ASPSCR1, C12orf43, MAP4K5, SEMA3G, GAP43, TCTN1, SRPRA, PRKCQ, SCN9A, PAIP1, EIF2B2, FABP3, RGL1, GREM2, KNL1, MCTS1,
SH3PXD2A, PIGK, SOCS5, MBD5, HARS1, SLCO4C1, RNF125, STAC, ANKRD53, GJA4, PDCL, DHX15, CYP17A1, ZNF770, FERMT1, GPR4, SV2C, CXCR4, DNAJC16, SFPQ, CRYGB, CMA1, NUDT21, POLR2C, CTTN,
GPR153, AKT1, EFCAB11, LPAR1, PEX12, FAM3A, NABP1, COPS3, RAN, GID4, ECI2, ADRA2C, TGFBR3, HEATR3, ABCA8, DKK1, RET, SLC13A1, PLAGL2, RNF170, CHRNB4, PDCD1LG2, VSTM4, SIAH1, MCF2,
ZNF362, PRF1, DDO, SNCAIP, IL3RA, RABEPK, IMPG1, TMX2, CYP24A1, EFNB1, TLK2, HNRNPAB, ZNF423, PPP3CC, WDR76

Gene list: BRD-K75413392
